# Thap11 Retina Knockout GSE74822

Organism: Mus musculus
Source: Enrichr library RNA-Seq Disease Gene and Drug Signatures from GEO
Set type: genes differentially expressed between conditions of a GEO RNA-seq study
Resource: http://www.ncbi.nlm.nih.gov/geo/

Up-regulated or higher (497):
Gapdh, Mex3a, Git1, Nol6, Nln, Crmp1, Calm2, Sec61a1, Gap43, Fcsk, Dctn1, Slc7a5, Coro1c, Rims3, Pan2, Rtn4, Pacs2, Cluh, Maged1, Vps16, Calr, Trim44, Vdac1, Atp13a2, Gnas,
Rpl28-ps1, Clasp2, Dtx3, Kars1, Eif4b, Ybx1, Tubb2a, R3hdm2, Gramd1a, Luc7l, Fam168b, Fgf15, Plxna3, Ttc41, Elavl3, Evl, Cox6a1, Txnrd1, Cdk16, Pja1, Jund, Sox4, Pih1d1, Pcbp1, Guf1,
Csnk1d, Tarbp2, Cntfr, Mthfd1, Vat1, Stau1, Shmt1, Nars1, Trim32, Rax, Ulk2, Tubb4a, Tbc1d16, Apex1, Id3, Hnrnpl, Trim28, Olfm1, Ier5l, mt-Co1, Nrarp, Josd2, Dus3l, Arhgdia, Supt5,
Slf2, Klhdc3, Ptprs, Mycl, Traf7, Atic, Tsr1, Basp1, Zfp446, Gars1, Pabpc1, Irf2bpl, Gm10123, U2af2, Calm3, Neurod1, Fntb, Hmga1b, Lrwd1, Arf1, Mip, Arglu1, Atxn10, Smarcc2, Six3,
Eif4a-ps4, Rufy3, Gnao1, Trappc3, Ubap2, Kat2a, Mta1, Castor2, Cryba1, Ubac1, Rsbn1, Srsf2, Lta4h, Idh2, Atf5, Lamp1, Elp6, Cacnb3, Insm1, Fkbp4, Hjurp, Ddb1, Tmsb10, Mfn2, Atp5mc1,
Gpr137b, Scrt1, Tcf25, Sec31a, Nme2, Eif5b, Trim37, Ilf3, Cdv3, Abl1, Bclaf1, Nid1, Pogk, Atat1, Tecr, Zfp57, Vsx2, Aen, Hsp90ab1, Ubap2l, Ralgds, Drosha, Anapc5, Ncbp1, Amotl2,
Cenpt, Tmem181b-ps, H2ax, Pus7, Srm, Crybb1, Immt, Sirt2, Dcun1d2, Plppr3, Zfr, Casc3, Carmil3, Dcaf7, Gatad2a, Tuba1a, Lztr1, Ube2v1, Acly, Ahcyl1, Kif5a, Atp1a3, Fyco1, Dnajc5, Snrnp70,
Rcor2, Wdr6, Fabp5, Tacc3, Puf60, Brd2, Luc7l3, Ddx17, Cryba4, Clk1, Got2, Eif4g1, Wsb1, Ptms, Crim1, Nap1l4, Thra, Nkain1, Slc38a2, Mab21l2, Sec24c, Tbx2, Vcp, Wdr77, Ttc3,
Tagln3, Rusc1, Gng3, Ivns1abp, Iars1, Parp1, Mnt, Hspd1, Vipas39, Gdi1, Nras, Gsk3a, Cse1l, Stx4a, Uba52, Psap, Impdh1, Pou4f2, Gid4, Ubald1, Ogfod1, Fscn1, Ppp1r14b, Fam53c, Mtch1,
Ist1, Nefl, Hspa9, Rbm39, Parp6, Crygd, Bag6, Trim35, Actg1, Cryga, Ino80e, Ldb1, Tdrd7, C1qbp, Ascl1, Ccni, Atp5f1a, Snrpn, Emsy, Lysmd1, Caprin2, Tcof1, Sox12, Prmt2, Eif4a1,
Phb1, Ddx3x, Hnrnpab, Atn1, Gm15459, Men1, Ogt, Cd24a, Uchl1, Dhx30, Nosip, Lig1, Atp6v1b2, Bfsp1, Msi1, Glo1, Ywhag, Papola, Shc2, Kpna3, Pmpca, Dync1i2, Taf8, Exoc4, Pea15a,
Stmn1, Tubb3, Rsrp1, 2510009E07Rik, Prkar2a, Hbp1, Crygf, Pcbp2, Gja8, Tspan7, Nt5dc2, Usp11, Slc3a2, Leng8, Htra2, Klc1, Mat2a, Prkar1a, mt-Atp6, Zswim8, Tub, Ybx3, Uba1, Trpc4ap, Nefm,
Cep290, Rab1b, Prpf19, Stxbp1, Ret, Isl1, Srsf6, Rrp12, Lim2, Add1, Prkci, Ywhah, Tubb5, Pax6, Gfus, Tle5, Zfp664, Gng2, B4galt2, Map7, Ftsj1, Lasp1, Tmem181a, U2af1l4, Pitpnm1,
Polr1a, Psip1, Pcbp4, mt-Co3, Otx2, Swt1, Naa38, Lrpprc, Gart, Tuba1b, Ubb, Samd14, Cryge, Nsun2, Mapre2, Trmt10a, Cep170, AC152063, Dctn2, Gabarap, Hnrnph1, Mib2, Sbk1, Snd1, Gpc2,
Arf3, Crygn, mt-Nd3, Rundc3a, Nfx1, Vars1, Ipo4, Lbh, Rplp0, Crygc, Xpot, Eri3, Noc2l, Srsf5, Lrrc45, Cttn, Cryab, Srrm1, Eif4g2, Eprs1, Rabl3, Med24, Tnfaip1, Rbmx, Gga2,
Dcakd, Psmc4, Dpf2, Cdk5r1, Ppp2r5b, Dpysl3, Crygb, Akap8, Ago1, Rubcn, Ndrg4, Sdad1, mt-Nd1, Stradb, Asns, Cpsf1, Fyn, AC149090, Tspyl4, Mapk8ip3, Vezt, Ciapin1, Ipo5, Mllt11, Snap25,
Erdr1x, Nat10, Spef1, Cep162, Smg5, Rcc2, Selenow, Vamp2, Sh3bgrl2, Ndufv1, Mars1, Prmt1, Ddx23, Cryba2, mt-Nd4l, Cyfip2, Mapk7, Ddx39b, Atp5f1b, Crybb3, Ubqln2, Tle3, Slc22a17, Asphd2, Cad,
Capn3, Ctbp1, Usp5, Aldh18a1, D430019H16Rik, Mbd6, Tmem43, Mdh2, Elob, Pde1b, Strn, Sympk, Rbm5, Jpt2, Slc20a1, Ccnl2, Mybbp1a, Cryaa, Tubb2b, Espl1, Eif5a, Ehmt2, Atp1a1, Ahcy, Abcd4,
Trp53, Copa, Fbxo21, Atxn2l, Nnat, mt-Co2, Ppp2r1a, Ap2m1, Gm5113, Ccp110, Dkk3, Tmem129, Dhx33, Ina, Fus, Scrt2, Cfl1, Smim13, Trim67, Arnt2, Rnf187, Smarcd1, Wbp2, Dcaf11, Sgsm3,
mt-Nd2, Polr2a, Apba3, Gtf3c2, Ndrg3, mt-Nd4, Arvcf, Sdha, mt-Cytb, Midn, Islr2, Usp48, Akt1, Csnk1e, Usp22, Ampd2, Map2k2, Eif3c, Cmas, Ctc1, Celf3, Wdr12

Down-regulated or lower (496):
Pclaf, Bltp1, Aak1, Abcc5, Abcf1, Actr1a, Adam22, Adgrl1, Adgrv1, Agap1, Ago2, Akap13, Akap9, Aldh1a1, Aldh1a3, Aldoa, Amt, Ank2, Ank3, Ankrd11, Ankrd13b, Anp32b, Apc, Arhgap11a, Arhgap32,
Arhgef12, Arid1a, Armcx4, Ash1l, Asxl1, Atl3, Atp11c, Atrx, Atxn7l3b, AW822252, Iftap, Bahcc1, Baz1b, Baz2b, Bckdk, Birc6, Bmpr2, Bnip3l, Bod1, Bpnt2, Bptf, Braf, Brd3, Btf3, Bub1b,
Bzw1, Cadm1, Calm1, Capn15, Cbl, Cbx3, Cbx5, Ccnd1, Ccng2, Cdc42bpg, Cdh11, Cdh2, Cdon, Celf2, Celsr2, Cenpe, Cenpf, Cep350, Chd4, Chd6, Chd7, Ckap5, Ckb, Clpb, Cltc,
Cnot1, Cnot6, Coa3, Col9a1, Cops8, Cox7c, Ctif, Ctnnb1, Cux1, Cwc22, Cyc1, Nopchap1, Daam1, Dag1, Dchs1, Dcp2, Dcx, Ddx6, Dek, Dhcr24, Dhx9, Dicer1, Dnajc18, Dnm1l, Dnmt3a,
Dohh, Dst, Dtx4, Dync1h1, Dync2h1, Eef1a1, Eef1b2, Eef1g, Efnb2, Elovl6, Enah, Eno1, Ep300, Ep400, Epha5, Erbin, Erp44, Etv5, Fam234b, Fasn, Fat1, Fat3, Fat4, Fbn2, Fbxl19,
Fbxw11, Fem1b, Fgfr1, Flna, Fn1, Foxo4, Frem1, Fryl, Fstl1, Fto, Fzd5, Gcn1, Gdap1, Ggps1, Gja1, Glg1, Gm10052, Gm10182, Gm10275, Gm10359, Uba52rt, Gm12671, Gm12918, Gm13456, Gm15387,
Gm15500, Hectd4, Gm28439, Gm4332, Gm5537, Gm5641, Rps7-ps3, Gm7336, Gm7536, Gm8730, Gm9625, Golgb1, Grb10, Gsk3b, Gtf2i, Gxylt1, H1f0, H2az1, H2az2, H3f3a, Hba-a1, Hba-a2, Hbb-bs, Hcfc1, Hdgf,
Helz, Herc1, Herc2, Hipk2, Hmg20a, Hmgb1, Hmgb2, Hmgcr, Hmgcs1, Hmgn1, Hmgn2, Hnrnpa1, Hnrnpa2b1, Hnrnpa3, Hnrnpk, Hnrnpu, Hsp90aa1, Hsp90b1, Hspa5, Hspa8, Htt, Huwe1, Idi1, Igf1r, Igfbp2,
Igfbp5, Insr, Ipo7, Iqgap3, Irf2bp1, Itgb8, Itm2a, Kat6a, Katnal1, Kdr, Kif1a, Kif1b, Kif3c, Kif5c, Kmt2a, Kmt2c, Kmt2d, Kpnb1, Lars1, Lars2, Ldha, Letm1, Lgr4, Lmnb1, Lmnb2,
Lrp1, Lrp6, Macf1, Map1b, Map2, Map3k10, Marcks, Mbtd1, Mdh1, Med13, Megf8, Metrn, Mga, Mib1, Mki67, Mmachc, Morf4l1, Mpdz, Mrpl24, Mrpl34, Msi2, Msmo1, mt-Nd5, mt-Nd6, Mycbp2,
Myh10, Myo5a, Myo9a, N4bp2, Naca, Nap1l1, Napb, Nbea, Ncam1, Ncor1, Ncor2, Nectin3, Nedd4, Nes, Nicn1, Nipbl, Noct, Notch1, Npm1, Nrep, Nsd1, Nucks1, Nudt4, Numa1, Nup205,
Oaz1, Oga, Onecut2, Oxct1, P4hb, Paics, Paip2, Pak2, Pak3, Pbrm1, Pbx1, Pcdh19, Pcm1, Pdia3, Peg3, Pgam1, Pgk1, Phip, Phkg1, Pik3r1, Pkm, Plagl1, Pmepa1, Pou2f1, Ppia,
Ppib, Ppp1cb, Ppp1r9a, Prcc, Prdx2, Prim1, Prpf40a, Prrc2b, Prrc2c, Ptch1, Ptma, Ptn, Ptprd, Ptprg, Ptprz1, Qki, Rab11fip4, Rab3c, Rack1, Rad21, Ralbp1, Ralgps2, Ran, Ranbp2, Rbbp4,
Rbbp9, Rbp1, Rc3h1, Rdx, Reln, Rhoa, Rmnd5a, Ro60, Rorb, RP23-296K6, Rpl10, Rpl10a-ps1, Rpl11, Rpl13, Rpl13a, Rpl14, Rpl15, Rpl15-ps3, Rpl17, Rpl18a, Rpl19, Rpl21, Rpl23a, Rpl24, Rpl26,
Rpl3, Rpl31-ps8, Rpl32, Rpl35a, Rpl36a, Rpl4, Rpl41, Rpl6, Rpl7, Rpl7a, Rpl8, Rpl9, Rplp1, Rplp2, Rps11, Rps12, Rps12-ps3, Rps13-ps1, Rps14, Rps15, Rps15a, Rps17, Rps18, Rps19, Rps2,
Rps20, Rps21, Rps23-ps1, Rps24, Rps25, Rps27, Rps27a, Rps3, Rps3a1, Rps4x, Rps5, Rps6, Rps8, Rps9, Rpsa, Scd2, Selenot, Sema4d, Serpinh1, Sesn3, Setd2, Setx, Sfpq, Sh3bgrl, Shmt2,
Skil, Skp1, Slc1a3, Slc2a1, Slc35b4, Slc38a6, Smarca4, Smarcal1, Smc4, Smg1, Sms, Snx17, Son, Sox11, Sptan1, Sptbn1, Sqle, Srcap, Srebf2, Srgap3, Srrm2, Srsf3, Stag2, Stox2, Stx1b,
Sulf2, Syncrip, Syne2, Taok1, Tenm3, Tenm4, Tet3, Tgfbr1, Thap11, Thap12, Thrap3, Thsd7a, Thtpa, Tle4, Tm9sf3, Tmed2, Tmem245, Tmod2, Tmsb4x, Tnks, Tnpo1, Tnrc6b, Top2a, Tpi1, Tpr,
Tpt1, Tpt1-ps3, Tra2b, Trio, Trip12, Trp53inp2, Trrap, Tsc22d1, Ttbk2, Tulp4, Ubc, Ube2d1, Ube3a, Ubn2, Ubr4, Ubr5, Ubxn4, Ubxn7, Usp19, Usp34, Usp9x, Vamp7, Vbp1, Vim, Vps41,
Wdfy3, Wdtc1, Wnk1, Ywhaq, Zc3h4, Zc4h2, Zfhx2, Zfp110, Zfp111, Zfp317, Zfp334, Zfp36l2, Zfp451, Zfp60, Zfp606, Zfp704, Zfp862-ps, Zmiz1, Zfp292, Zfp462, Zfp638

Study: GSE74822
